Organism: Homo sapiens
Source: Enrichr library LINCS L1000 Chem Pert
Set type: genes differentially expressed after treatment with a drug or compound
Resource: https://clue.io/

Up-regulated or higher (75):
- ABHD2 (abhydrolase domain containing 2, acylglycerol lipase)
- ADAMTS8 (ADAM metallopeptidase with thrombospondin type 1 motif 8)
- ADCK2 (aarF domain containing kinase 2)
- ADD3 (adducin 3)
- AHCYL2 (adenosylhomocysteinase like 2)
- ALOX5AP (arachidonate 5-lipoxygenase activating protein)
- APAF1 (apoptotic peptidase activating factor 1)
- ARHGAP12 (Rho GTPase activating protein 12)
- ASRGL1 (asparaginase and isoaspartyl peptidase 1)
- ATF5 (activating transcription factor 5)
- ATP6V1E1 (ATPase H+ transporting V1 subunit E1)
- CAT (catalase)
- CCDC91 (coiled-coil domain containing 91)
- CCND2 (cyclin D2)
- CLCNKB (chloride voltage-gated channel Kb)
- CLEC11A (C-type lectin domain containing 11A)
- CTF1 (cardiotrophin 1)
- CTSL (cathepsin L)
- CYP2W1 (cytochrome P450 family 2 subfamily W member 1)
- DCSTAMP (dendrocyte expressed seven transmembrane protein)
- DICER1 (dicer 1, ribonuclease III)
- DLEC1 (DLEC1 cilia and flagella associated protein)
- EI24 (EI24 autophagy associated transmembrane protein)
- GOLGA1 (golgin A1)
- GRID2 (glutamate ionotropic receptor delta type subunit 2)
- HFE (homeostatic iron regulator)
- HIC2 (HIC ZBTB transcriptional repressor 2)
- ID4 (inhibitor of DNA binding 4)
- IGFALS (insulin like growth factor binding protein acid labile subunit)
- IL1R1 (interleukin 1 receptor type 1)
- IL27RA (interleukin 27 receptor subunit alpha)
- INPP5B (inositol polyphosphate-5-phosphatase B)
- INVS (inversin)
- ITGA2B (integrin subunit alpha 2b)
- ITM2B (integral membrane protein 2B)
- KAT6B (lysine acetyltransferase 6B)
- KCNQ1 (potassium voltage-gated channel subfamily Q member 1)
- KIF18B (kinesin family member 18B)
- KIF22 (kinesin family member 22)
- KRT5 (keratin 5)
- MAP2K2 (mitogen-activated protein kinase kinase 2)
- MTMR7 (myotubularin related protein 7)
- MVB12B (multivesicular body subunit 12B)
- NAV2 (neuron navigator 2)
- NCR3 (natural cytotoxicity triggering receptor 3)
- NEUROG3 (neurogenin 3)
- NPM1 (nucleophosmin 1)
- NRG1 (neuregulin 1)
- NRP2 (neuropilin 2)
- NTRK2 (neurotrophic receptor tyrosine kinase 2)
- ODR4 (odr-4 GPCR localization factor homolog)
- OGFRL1 (opioid growth factor receptor like 1)
- P4HA2 (prolyl 4-hydroxylase subunit alpha 2)
- PEA15 (proliferation and apoptosis adaptor protein 15)
- PGAM1 (phosphoglycerate mutase 1)
- PTK2B (protein tyrosine kinase 2 beta)
- PTPRC (protein tyrosine phosphatase receptor type C)
- PVALB (parvalbumin)
- RAD50 (RAD50 double strand break repair protein)
- RBM15B (RNA binding motif protein 15B)
- RNF34 (ring finger protein 34)
- RRP8 (ribosomal RNA processing 8)
- SEC63 (SEC63 protein translocation regulator)
- SLC27A3 (solute carrier family 27 member 3)
- SNCA (synuclein alpha)
- SPIDR (scaffold protein involved in DNA repair)
- TAOK2 (TAO kinase 2)
- TBC1D1 (TBC1 domain family member 1)
- TG (thyroglobulin)
- TOX4 (TOX high mobility group box family member 4)
- ULK2 (unc-51 like autophagy activating kinase 2)
- WNT7A (Wnt family member 7A)
- WSB2 (WD repeat and SOCS box containing 2)
- WWOX (WW domain containing oxidoreductase)
- XK (X-linked Kx blood group antigen, Kell and VPS13A binding protein)

Down-regulated or lower (31):
BICD1, GPATCH8, TOR1A, ZNF79, AKT3, NUP93, CTTN, MYO10, POP4, ZNF862, LINC00588, ZNHIT6, DLGAP1, HCG4, DDX3X, ADM, CENPS, ADAM28, DHRS9, KEAP1, FOXG1, ADCY2, ARTN, F11R, ZNHIT2,
MCM3, CDKN1A, ZNF783, CCDC25, ARRB2, ATXN7L1

Gene list: CPC012 NEU 24H-BRD-K00944562-10.0
